Organism: Homo sapiens
Source: Harmonizome dataset CM4AI KOLF21J CRISPRi Gene Perturbation Atlas
Set type: gene perturbation
Association: gene-gene perturbation associations by differential expression of gene A following perturbation of gene B
Measurement: gene expression by RNA-seq

Increased expression (1000):
ARTN, DLGAP3, LPAR1, GCNT1, TP53I3, SLC18A2, COBLL1, PPP3CC, SAP30, FKBP15, PLA2G7, WNT3, ADAM12, PCSK6, SERPINB6, ELP4, NAPEPLD, TSPAN15, ALG5, GPHRB, KCTD10, TRIM3, RGS5, RGS3, GNMT,
GTF2H2, NCOA6, ZNF497, TRAIP, CPXM2, GNE, PYGO1, PYGO2, WDR91, ZNF513, NUMBL, HS6ST1, MORN1, DOCK8, RUSC2, RUSC1, ANKRD52, AMH, KBTBD8, GLB1L3, UBALD1, UBALD2, IGSF8, SLC37A1, NRDE2,
NEIL2, HERC6, SAMD8, ILDR1, MDGA1, CEMIP, NFKB1, TWSG1, HMCES, VWA1, KCNN4, LRRN2, LIMCH1, PCDHGA1, PCDHGA6, KCTD21, IRGM, TRIM56, TNFRSF25, NIPAL2, SPINK9, SPINK8, RINT1, SLC52A2, TMEM209,
IL20RB, NKX1-2, TMEM65, ZSCAN10, WDR41, ZNF548, PCYT2, ZNF786, ZNF785, ZNF789, MTFR2, NUDT16, C11orf98, PLA2R1, AMIGO1, EPB41L4A, CERS1, SMAD9, CNPY3, ZNF133, ZNF135, TOB2, LRRC45, PWWP2B, TMEM101,
EDNRB, APOM, CCSAP, C17orf107, ECE2, AURKC, CPQ, FUZ, CLK3, WNT2B, ALAD, TMEM53, MGST2, PIP4K2C, MAPK12, TBC1D23, MME, PRR5L, JPH3, CEP70, MGAT1, PURG, NBR1, HECW1, LACTB,
XYLT2, COL5A2, SLC8A1, CCDC74A, PLEKHH1, IL10RB, CELSR1, LRIG3, ZNF311, AP4M1, AMDHD2, PPP1R37, GRIP2, KCTD1, MMP11, ALG10, APLP1, POLL, IL17C, ZNF395, CRELD1, ZFP30, MKS1, NRG1, NRG4,
TBL2, CD37, ADAMTS17, ZNF891, MAFG, IDNK, TRAF2, RIOK2, BTBD10, C1orf174, PITRM1, DGKK, VEGFA, CAB39L, PTCHD4, DPYSL5, RNF135, GID4, MTURN, RASSF2, PRDM14, CORO7, SBF1, ATOH7, ZNF155,
NMNAT3, ROGDI, ABI3BP, LEMD2, TMEM129, LRRIQ1, ZNF697, NUDT13, NUDT18, NECAP1, PLK2, ATP8B1, TRIM41, PDE4DIP, CR1, RAB23, KIAA0319, HERPUD1, KATNA1, C9orf72, HENMT1, CAD, ZNF189, SIRT6, DIRAS1,
MAN1B1, EFNA3, COL8A2, FAM156A, DPYD, NINJ1, CACNA1D, BGLAP, DDR2, OGG1, CORT, AP1M1, CCDC146, TUBB4A, ACCS, PID1, VSTM2L, C1orf198, CCDC61, RRAS, VPS18, LAMC3, PNMA1, CNTNAP3, ZNF888,
PDLIM3, RTN2, WFS1, TIRAP, PITPNM3, WTIP, HMGCL, XDH, PRICKLE3, ANKRD24, DIXDC1, ZNF200, CEP63, SLC26A6, SACK1H, NETO2, C1orf54, NUAK2, PARP6, RBM18, ARAP2, CRTC3, RYR3, PLEKHG5, AIP,
RIT1, HRH3, KDM3A, TIPARP, SRC, EIF2AK3, ATG2B, PIP5KL1, C16orf95, GUCA1C, C1orf210, C1orf216, PPP1R15B, SPDYE2, CPNE9, DDX43, E2F6, IFI27L1, IL1RAPL1, PEX1, PEX3, ACHE, PUSL1, RRAGA, TLE3,
SLC25A10, ZBTB14, LCA5, FOSL2, ZSWIM8, DEDD2, ULBP3, ATP12A, TMEM232, TMCO4, PPIL2, SYK, RNF212B, BRSK1, ZNF778, LMF1, CCNT1, COG8, CCDC122, CRACR2B, CASP10, TATDN3, POLD3, PPM1N, PPM1K,
AP3B2, DDTL, DNAL4, PNPLA4, GPR82, SLC35A4, MMD2, SRGAP2, GPSM3, TRMT1L, EMILIN2, ASB1, ASB6, DLST, ZNF585A, TMPRSS6, ANO2, RGMB, GTF2IRD2, ELOVL4, EMID1, GPR37, CC2D1B, CEP170B, BEND5,
MDC1, MYO5B, ITPRID2, RCC1L, ACP3, PABIR2, CAVIN3, CIAO3, DNAAF4, NKAPD1, DIPK1B, H1-4, DOP1A, OTULINL, TEDC2, HASPIN, BRD3OS, INTS15, ATOSB, TMEM35B, INTS6L, LYSET, TAFA3, SLC66A3, H2BC14,
CFAP92, H3C4, SHISAL2B, PABIR3, LOC124902694, CHD9NB, DCXR, HSD17B12, FDX1, RALGPS1, GIGYF1, GK5, METTL9, FKBP1B, TEAD4, FAM20C, TMEM208, RPA2, CCDC51, NOC2L, MCRS1, LANCL1, UROS, RRP15, FERMT1,
SWI5, NDST1, SLC9A7, TBC1D31, KCNQ5, LDAF1, AFF4, CTCF, TLN1, DTL, MECP2, ZSCAN2, CPLANE1, DTNB, HEATR1, TCP1, NFXL1, NNT, SPRY3, ATF5, TRHR, NLRP14, OR2K2, MZB1, LRRC20,
DDIT3, GOLGA8J, NPM2, TAP1, STH, HOXB13, SYT2, DRC7, DRC1, GBX2, SHANK3, SPIN2A, TM4SF18, MEIS1, GPR149, RIN1, INSL5, INSL3, MOBP, RIBC1, HSPA4L, PRAC1, MOS, RFPL4B, LYPD5,
PSG4, PSG2, HAND2, HIGD2B, OR5B3, OR5B2, OR4D6, ADGRD2, SLC6A20, CTSO, CTSW, TMEM31, OTOP1, SVOPL, VAV1, XIRP1, RNF207, KIFC2, SCUBE1, TPPP3, PIP, ZC3H12A, RIPPLY1, ITGB2, KCNA10,
TAAR6, TAAR1, TAAR2, TAAR8, KCNV2, CCDC107, CHRNA6, KLK2, KLK5, KLK6, ZNF596, PCDHA13, FBXO40, CATIP, PRDM9, KIAA1210, COL6A5, KLK13, KLK11, KLK15, BAP1, ZCCHC12, ANKS4B, THBD, SSC5D,
KISS1, RBAK, ISL2, KCNN3, CLEC18C, RRH, MAPK4, VWA3A, CCL19, SERPINA6, SERPINA9, GPR119, RASGRP1, P2RY12, TMEM139, FOXE1, MUCL1, SCGB1D1, SKI, OR1E1, MIEN1, TTC9B, CAGE1, CCDC24, RANBP3L,
TRIM50, PSKH1, CD248, CREG1, AFAP1L1, CPA3, CD53, OR9I1, SCN11A, NIPAL4, SLC47A1, HOXD4, HPD, ERMAP, GOLGA6A, WFDC5, PTF1A, KLHL41, TIGD6, LCN1, SCML4, CYP2A6, PCP2, PF4, PTGIR,
ANKRD61, ESYT3, SLC9B1, SLCO2A1, PHYHIP, KLHL6, TNXB, FATE1, EFCAB3, CST6, CDC20B, CEBPA, OR5AU1, GP5, EXTL1, LCE6A, RAD21L1, ERICH3, CNPY1, SYPL2, IGFBP3, IGFBP1, GAB3, RHPN1, ARHGAP27,
PLSCR2, ABCG8, RND1, LRRC43, FNDC9, FNDC5, CCDC158, SPZ1, ACOX2, NANP, EBF1, NPPA, STAT6, KRT4, SPTBN4, C22orf15, CABP1, LRRC36, DES, PKLR, OR3A3, PLA2G4B, PLA2G4D, GOLT1A, B4GALT3,
FCN2, LIG4, BARHL2, TMEM52, DMTN, AGRP, ACSM1, ABHD1, PTGDR, PRR15L, ITLN2, ITLN1, ANKRD36C, CACFD1, PHYHD1, FUT3, AQP10, CHRM1, NPAS4, C18orf54, PATE1, FGF17, KCNJ15, RADIL, AQP1,
ITPKB, SLC51A, TRAM1L1, CIB3, CIB4, CCDC166, NNMT, AGPAT3, HTR4, SLC34A2, OR2AE1, ACAN, PSG11, ADRA1B, CHP2, MLKL, TGM4, TGM7, ISX, DNAJB8, DNAJB7, GRIK3, PADI4, ZPLD1, CBR3,
SSX2, NXF3, HOXD12, SLC38A11, BANF1, CAMK2N2, NPIPB5, ERAP1, EFEMP2, TRMT10A, MYOZ2, TMEM81, SGMS2, ZNF648, VWC2L, NLRP4, PSEN2, SPATC1L, MS4A10, PXK, FANCD2OS, LCA5L, IRX6, GPRASP2, STK32A,
ABRA, ADAMTS13, NPR2, GPT, PODN, PRSS27, TPRX1, ERAP2, LEP, DGKI, EMCN, RPP25, SLC10A6, GPA33, PNLDC1, UBASH3A, CFAP53, RXRG, RTP3, RTP1, SPON2, ZNF266, CLVS2, THEMIS, LOC105378220,
MYL1, OR5M11, CHRNB3, CRYAA, LDHC, OR4D9, RSPH1, ITGB1BP2, AIRE, TSHZ1, MYO1A, BMP1, CIART, ACOT12, IL2RG, ZFYVE28, B3GNT3, RHO, YJEFN3, GIMD1, SLC43A2, HYDIN, HIPK4, FERD3L, LONRF2,
SHE, LGI3, TMEM140, PDZK1, ANKK1, CX3CR1, MEIKIN, C16orf86, RLN3, KCNE2, SERPINF2, FTCD, DZIP1L, CD164L2, TMEM217, USP51, BSN, ABCG4, SFTPC, TSC22D3, RGL4, CXCL1, CXCL3, STRA8, PRAMEF4,
SPRR1A, SPRR1B, DTX3L, MARCKSL1, REN, TRIM73, ZNF233, SLC23A1, ADAD1, GPR25, CARTPT, GYPA, GYPB, SSTR2, LDLRAP1, FABP6, SLC30A2, SCNN1G, RSPO3, XKR8, NFAM1, ASB10, XCL1, MSC, ZNF48,
DNALI1, CD300LB, ARHGAP36, DSG4, SH3BP5L, CMYA5, PEX10, IL17RC, FOXI1, TMEM174, CLSTN2, CES5A, FAM131B, UMOD, IQCC, IQCK, GSX2, ZNF816, TCHH, DEGS2, CAPNS2, TM4SF5, LYST, SLC35G4, INSM2,
OR4K14, PNMA6A, GFRA2, C5orf63, MAGEA4, BTC, TNFRSF6B, CAMP, PPBP, DDIT4L, SPINK1, PLIN1, EGFL8, CELF3, EXO5, ZNF208, LIPH, OR5B12, CPXCR1, SLC26A9, VWA5B1, SKIDA1, ALG1L2, CILP2, UCN,
SLC6A3, ASB15, DNAJC5G, ALDH4A1, TIFAB, HTR6, TNFRSF13C, GRHL3, EGFLAM, CYB5R1, SOX7, INHBC, CDA, GTF2IRD2B, ENPP6, SLC6A19, SLFN11, CCDC110, ELAC1, GPR6, PDILT, AKAP4, FAM153A, RNPEPL1, FPR1,
SMPDL3A, TAS2R31, TAS2R39, SPDYE5, KLF15, KLK1, FLG, REG3G, PTTG2, OR10AD1, FOXD4, FOXD1, CAPN10, KLHL30, MTNR1A, CCDC17, CCDC13, VIP, COX6B2, LGALS7B, TRIM63, TNFRSF14, CLEC3B, ESM1, KCNG4,
ACTA1, POMZP3, GOLGA6L2, ICOSLG, CBLN2, CATSPER1, DOLK, HOXC9, UROC1, TMEM234, TAB3, HCN3, SIM2, CDK3, PRKCD, KCNAB1, FBXW12, SMIM10L2A, BMI1, TIFA, BBS10, ZAN, RUNX1, SLC9A4, C1QTNF9,
CREB3L1, CREB3L4, C19orf47, SPDYA, TCF23, GJD2, APOLD1, CCR1, CCR8, S100P, S100B, ZFP3, CACNG2, PABPC5, HSF2BP, OPLAH, NR0B1, PGLYRP3, FIZ1, PLB1, VPS54, ADPRM, STARD6, ARHGAP18, ARMC12,
ASIC5, OR13H1, DYNAP, FAM107A, PCMTD1, RNF186, GPSM1, ANKRA2, OR7D4, GATA6, ABO, C1QC, GCSAM, GPR37L1, CMKLR1, OR5M3, GC, TMEM190, PELI3, UGT1A10, TFF1, TFF2, TFF3, TMPRSS3, COL3A1,
CSGALNACT1, SLC2A6, SPRR2G, KRT80, STX19, HEYL, OR51E1, ZNF222, HOXC10, PLEKHA2, VGLL2, CNNM4, CLDN14, CLDN19, PANK4, RCAN1, PROP1, YPEL4, RAG2, KY, ELFN2, ERVW-1, MELTF, CAVIN2, RETREG3,
ARSL, PRXL2B, CFAP410, PWWP3B, HTD2, TLCD3A, WASHC2C, ATP23, FCSK, NSG2, TMEM268, FHIP2B, TRAPPC14, MINAR1, HJV, CATSPERE, PTGR3, TRMT9B, CFAP100, PLPP7, CFAP157, ERFE, STPG4, TERB1, GARIN2,
ODAPH, H1-8, DHFR2, PPDPFL, CFAP107, MISFA, UBE2L5, CFAP276, CCDC200, GLYATL1B, TRIM75, SMIM35, SMIM43, CIMAP1B, NHERF4, SPMIP8, REELD1, TSNAX-DT, EXOC1L, ZNF475, CIROZ, ACKR5, COXFA4L3, SLC33A2, SLC60A1

Decreased expression (598):
ERICH1, AKIRIN2, GOLGA7, DCAF17, BTBD1, SH3GL3, MYCBP, ATL2, PKP2, CCT5, METRNL, CNPY4, TARS2, MEGF6, MET, TM2D3, GNA11, ADAMTS7, APBA2, ALAS1, MATN2, PGAM5, RHOQ, NF2, ZCCHC4,
FCHO2, SGSM1, MFSD2A, ZSWIM5, TMED7, NPFFR2, TROAP, SSC4D, HSPA1B, PIGX, COPS7A, SRCAP, MAP3K11, ATP6V1H, ST14, ACD, ZNF140, FREM2, GRIA3, PDE10A, PPP1R3B, PSMF1, SPTSSB, SH3YL1, ATAD3A,
IFT57, KIF15, DHX35, TRIB1, VEGFB, TXNDC15, SDC3, DBNDD1, DHTKD1, RASGRF2, LARP6, KLHL24, MROH1, TEC, AGO4, MAPK14, FZD5, INCENP, STARD4, SHPK, ZC3H8, LAMP1, RPRD1B, CEP97, SMIM8,
NDUFAF3, IGDCC4, ZNF354A, MFN2, MAF1, TMEM38A, KCTD14, MAPKAPK5, PEF1, METTL1, LRRC75A, RIPK2, ARL3, ZNF846, DUSP5, FAM76A, BRPF3, ABHD10, NDC80, C6orf136, CNNM2, TRMT13, SLC25A37, FLRT2, TRIM6,
ELAC2, RAB3C, SFT2D2, GYG1, RASA3, PTPN23, CNTRL, AAAS, ZMYM3, RNF24, FANCE, TACO1, CENATAC, OBI1, PCBP3, CENPS, ASH2L, STX17, TOX4, NINL, DYRK1A, ATP11A, VASP, MRPS16, ME2,
ILRUN, BMS1, C12orf57, ATRNL1, PIP4P2, NSD3, KPNA2, FBXO21, ESF1, RPLP1, LHFPL2, GLMN, PSMG1, DNAH11, MAP2K6, C12orf75, RAB34, COX6A1, EIF3E, VPS8, BRINP1, TPM3, FAM184A, GFPT1, LSM5,
CRIM1, PNKD, ZNF618, DDX39A, ITPK1, CTNND2, TSTD1, DCAKD, CCNK, TMEM39A, PRPSAP2, RSRC1, CIAO2B, NSFL1C, NET1, RPL31, SELENOV, VKORC1, FLT1, ERGIC3, GPR176, CDC14A, CDC20, ZC3HAV1, RAPGEF6,
TAF1B, PIM1, CORO2A, LGR4, AHSA1, ARID1A, GRIK5, FBLIM1, CHD9, CEP128, CGRRF1, MAPK1, TTI1, PBRM1, TUFM, SCAND1, FOXK1, CDCA3, PDE6D, MOB3B, MAN2A1, RNF111, C12orf56, ECT2, MAML1,
ASAP1, SAC3D1, CHEK1, RCOR2, PLCB4, SF3A1, PGP, SAT1, GLS, ZCCHC17, COMMD10, RPS12, DIS3, CDC7, MRPL37, DNMT3B, NDUFS2, VPS4B, FGD6, USP10, MRPS22, TTC39B, NUP93, FUS, RPS5,
PNISR, CBLB, DICER1, DENND5B, ZNF718, PGAM1, AKAP11, FCHSD2, SHTN1, SLC24A2, MRPL44, JTB, AIMP2, TANGO6, TSG101, GPM6B, GULP1, LRRC41, TMTC1, ZFYVE21, C2CD3, ROCK2, EIF3K, CPSF2, GATAD2B,
RBM14, WDR4, SDCCAG8, EFR3A, SERPINE2, GABRB3, CALM2, POLR3G, MSH2, C1GALT1, AIF1L, RPA1, PHF6, DOCK7, COX16, SCFD2, ATP5ME, CHCHD1, WDPCP, COL4A2, KIF1B, SLIRP, MRPL51, PTPRT, BYSL,
ZPR1, TAF1A, PIAS3, RFTN2, TYW3, PARPBP, SLC35E2B, STC2, BTRC, SH3RF1, TPMT, CHERP, KANK2, CC2D2A, LRRC37B, UGT3A2, STON1, MRPL40, C4orf46, EXT2, MOB1B, POGLUT1, WDR77, OGFRL1, SASS6,
IRF2BP2, TENM1, SUCLG1, TRMT10C, MRRF, GIPC1, NOP2, SKA3, MIF4GD, RELL1, UPRT, LHFPL4, MTCL3, KLHL3, DENND11, NELFE, NIN, LINGO2, GLCCI1, SWT1, TSPAN4, PHYH, RPL22, SEMA6A, CCNH,
PRKN, NUP88, RORB, KDR, PDCD7, PTOV1, YBEY, DR1, KHDC1, KIF4A, PAK3, ZNF26, PRR12, CBFB, RREB1, LAMA1, KRIT1, CCNE1, RBBP5, GOLM1, SAMHD1, SAMD4A, PARP4, SEL1L, FAM110B,
SPATS2L, HDGFL3, NCK1, GABBR1, CKAP4, KIF3A, ARID3A, HS3ST3A1, ARFGAP2, PET100, GYS1, FBRSL1, CENPC, TAB1, CDH11, VPS25, PHF8, TESMIN, MXD4, ZNF510, NTHL1, PLEKHM2, UBASH3B, WDR11, ADGRG2,
WDR13, SLK, POLE, RNF170, SELENOS, PPP4R3B, ZNRD2, KGD4, THUMPD3, HEXA, CYP2S1, ZNF217, TSEN54, MITD1, ZNF24, PHLPP1, BABAM2, UHRF2, STRN, EFCAB11, ZRSR2, SKP2, KIAA0586, SEC23IP, MSL1,
RBIS, MICU2, DGKZ, SLC4A1AP, GPRC5C, FAAH2, MRC2, TMBIM4, TYW1, RANGRF, MIOS, STARD3NL, CFAP97, ERH, KIAA0232, TMEM97, TIMM23B, PACSIN2, H3-3A, TMA7, PAN3, TNPO3, IFITM2, UQCRFS1, COX7A2,
KRT19, TRAPPC3, TMEM132B, SNU13, SLC39A10, ANXA2, STAG1, CDK1, CREBBP, RSU1, BLM, AHCYL2, CMSS1, PTBP1, TPX2, CD81, NR2C2, APEX1, MFN1, NDUFA6, TANK, RWDD4, VPS41, KAT6A, EPB41L4B,
CLDND1, THUMPD2, XRCC2, KNSTRN, MRPL15, DHX33, RABAC1, TNPO1, GSN, CDCA8, SH3BP2, PGRMC2, COL6A1, AASDH, WASF3, SLC39A9, SOBP, KCTD5, TSC1, PDCL, P3H2, CCN2, KNL1, TMEM163, PLPPR5,
NOTCH1, RNF175, DOK5, NR5A2, MTX1, FANCM, NOVA2, ELOVL7, RASSF8, PPAN, FHIP2A, LMO7, PAK4, CDC37L1, PLEKHO1, NSUN2, CDON, APPL2, CHST6, CTBP1, SRGAP2C, AK2, DAPK3, TIMM10, GPATCH1,
RNF216, KIFC1, KIF20B, DHRS4L2, TFRC, SMPDL3B, RNF115, AKAP17A, CCSER2, TOP2B, PAXIP1, GLI2, RPS9, APP, SLC25A21, ATF4, MAD2L1, EIF2AK2, HMGA2, RPS17, CENPF, OOEP, TOMM7, PALS2, JAZF1,
MYO5A, UGCG, HEXB, TCTN3, MRPL41, CCZ1, UBE2K, FLYWCH2, POLR2G, DDX23, ZDHHC21, TMEM126A, ANKRD46, ARHGAP8, MRPS18C, TRAPPC12, PELI1, RPS27, PRMT3, CTNND1, NEDD8, RPL35, KPNA1, UBTF, MYDGF,
KIF11, YIPF3, KIAA1191, EYA3, ZUP1, JMJD1C, TXNDC12, ADK, VAMP2, UMAD1, MINPP1, TTF1, GGH, OPHN1, ATL3, EPN1, PRKAA2, LAP3, ANXA7, P4HB, STMP1, CCDC6, VPS13A, UTP4, UQCC4,
ORMDL2, MAN1A2, COMT, FBXL20, PKN2, ARPC4, RNF214, ACER3, LLGL2, POLR2L, HP1BP3, SF3B6, PTPN4, PSMA1, CLASP2, DYNLRB1, GPBP1L1, RAB7A, TRPC4AP, RAD23A, ZFP36L2, MAP3K7, CTSV

Gene list: NOB1
NIN1/RPN12 binding protein 1 homolog (S. cerevisiae). In yeast, over 200 protein and RNA cofactors are required for ribosome assembly, and these are generally conserved in eukaryotes. These factors orchestrate modification and cleavage of the initial 35S precursor rRNA transcript into the mature 18S, 5.8S, and 25S rRNAs, folding of the rRNA, and binding of ribosomal proteins and 5S RNA. Nob1 is involved in pre-rRNA processing. In a late cytoplasmic processing step, Nob1 cleaves a 20S rRNA intermediate at cleavage site D to produce the mature 18S rRNA (Lamanna and Karbstein, 2009 [PubMed 19706509]).[supplied by OMIM, Nov 2010] (NCBI Entrez Gene Database, 28987)
